Experiment: TYKRIL experiment 198
Species: Homo sapiens
Database: LncRNA2Target, expression changes after lncRNA knockdown or overexpression

Genes that go up (1):
- FRMPD4 (FERM and PDZ domain containing 4)

Genes that go down (1):
NTRK1
